GSE166783_6_v_2_tp53_human
Homo sapiens, Harmonizome dataset RummaGEO Gene Perturbation Signatures

tp53 ko ctrl rpf material ribosome protected fragments pbs / hct116 vs tp53 ko ncs rpf material ribosome protected fragments neocarzinostatin (4 h) / hct116 (RummaGEO, )

Study: GSE166783
Link: https://rummageo.com/term-search?q=GSE166783
Set type: gene perturbation
Association: gene-gene perturbation associations by differential expression of genes across RNA-seq samples from NCBI GEO
Measurement: gene expression by RNA-seq

Increased expression (11):
BIRC3 CD83 CXCL8 HIVEP2 IRAK2 JUN NFKB2 NFKBIA RELB RGPD5 TNFAIP3
